LJP005 MCF10A 3H-AZD-6482-10
Homo sapiens, Enrichr library LINCS L1000 Chem Pert

Set type: genes differentially expressed after treatment with a drug or compound
Resource: https://clue.io/

Up-regulated or higher (39):
- HOXA5 (homeobox A5)
- BTG1 (BTG anti-proliferation factor 1)
- ADGRG2 (adhesion G protein-coupled receptor G2)
- CD55 (CD55 molecule (Cromer blood group))
- TENT5A (terminal nucleotidyltransferase 5A)
- PIP5K1B (phosphatidylinositol-4-phosphate 5-kinase type 1 beta)
- CBLB (Cbl proto-oncogene B)
- TCN1 (transcobalamin 1)
- NCOA2 (nuclear receptor coactivator 2)
- CCNG2 (cyclin G2)
- NTS (neurotensin)
- PLXNC1 (plexin C1)
- LXN (latexin)
- NID2 (nidogen 2)
- SYNE2 (spectrin repeat containing nuclear envelope protein 2)
- BASP1 (brain abundant membrane attached signal protein 1)
- INPP4B (inositol polyphosphate-4-phosphatase type II B)
- ABCC5 (ATP binding cassette subfamily C member 5)
- KCNK3 (potassium two pore domain channel subfamily K member 3)
- TNFSF10 (TNF superfamily member 10)
- RAB11FIP1 (RAB11 family interacting protein 1)
- TRAM1 (translocation associated membrane protein 1)
- FOXN3 (forkhead box N3)
- SKAP2 (src kinase associated phosphoprotein 2)
- PSIP1 (PC4 and SRSF1 interacting protein 1)
- TSC22D3 (TSC22 domain family member 3)
- CD24 (CD24 molecule)
- KDM3A (lysine demethylase 3A)
- AGR2 (anterior gradient 2, protein disulphide isomerase family member)
- GULP1 (GULP PTB domain containing engulfment adaptor 1)
- GSN (gelsolin)
- NEFH (neurofilament heavy chain)
- CAVIN2 (caveolae associated protein 2)
- TXNIP (thioredoxin interacting protein)
- FOLR1 (folate receptor alpha)
- DLK1 (delta like non-canonical Notch ligand 1)
- DUSP1 (dual specificity phosphatase 1)
- TCIM (transcriptional and immune response regulator)
- ADAM10 (ADAM metallopeptidase domain 10)

Down-regulated or lower (42):
- BEX3 (brain expressed X-linked 3)
- CCL20 (C-C motif chemokine ligand 20)
- CFI (complement factor I)
- CHI3L1 (chitinase 3 like 1)
- CSNK1E (casein kinase 1 epsilon)
- CTSB (cathepsin B)
- CXCL1 (C-X-C motif chemokine ligand 1)
- CXCL14 (C-X-C motif chemokine ligand 14)
- CXCL8 (C-X-C motif chemokine ligand 8)
- DKK1 (dickkopf Wnt signaling pathway inhibitor 1)
- DUSP4 (dual specificity phosphatase 4)
- EGR1 (early growth response 1)
- EGR3 (early growth response 3)
- EMP3 (epithelial membrane protein 3 (MAM blood group))
- EXOSC4 (exosome component 4)
- FJX1 (four-jointed box kinase 1)
- FOSL1 (FOS like 1, AP-1 transcription factor subunit)
- G0S2 (G0/G1 switch 2)
- GLIPR1 (GLI pathogenesis related 1)
- HBEGF (heparin binding EGF like growth factor)
- IER3 (immediate early response 3)
- IGFBP2 (insulin like growth factor binding protein 2)
- IGFBP7 (insulin like growth factor binding protein 7)
- IL1B (interleukin 1 beta)
- JMJD6 (jumonji domain containing 6, arginine demethylase and lysine hydroxylase)
- LTF (lactotransferrin)
- MT1E (metallothionein 1E)
- NES (nestin)
- NRN1 (neuritin 1)
- PHLDA1 (pleckstrin homology like domain family A member 1)
- PHLDA2 (pleckstrin homology like domain family A member 2)
- PNO1 (partner of NOB1 homolog)
- RND3 (Rho family GTPase 3)
- RPIA (ribose 5-phosphate isomerase A)
- SATB1 (SATB homeobox 1)
- SPRY2 (sprouty RTK signaling antagonist 2)
- SPRY4 (sprouty RTK signaling antagonist 4)
- SRSF6 (serine and arginine rich splicing factor 6)
- TF (transferrin)
- TNC (tenascin C)
- VEGFA (vascular endothelial growth factor A)
- ZDHHC6 (zDHHC palmitoyltransferase 6)
